Organism: Homo sapiens
Source: Harmonizome dataset Carcinogenome Chemical Perturbation Carcinogenicity Signatures
Set type: small molecule perturbation
Association: gene-small molecule perturbation associations by differential expression of gene following small molecule perturbation
Measurement: gene expression by L1000 assay

Increased expression (1000):
MAMLD1, ST3GAL5, BZW2, E2F2, NOTCH1, SNAP25, MINDY1, PPARG, KCNK1, GATA3, RPP38, HLA-DMA, NOL3, MAP7, SLC27A3, KDM5A, MYLK, AGL, GPER1, INTS3, GSTZ1, EPHA3, CCL1, CHN1, SYNE2,
CXCL2, SUV39H1, AMDHD2, ADRB2, HERC6, DYRK3, P4HTM, SYN1, TSPO2, CHMP6, CARMIL1, DENND2D, PLS1, AMH, BTK, C2CD2, NOSIP, GFOD1, IL9, SATB1, KCNJ10, SFTPB, CER1, RUNDC3A, LHX3,
CCDC92, IRX5, ADGRE5, POU3F3, DLK2, MLLT11, PRMT8, DDX42, MTM1, AIRE, APBA1, STAP2, WWOX, EYA1, CBR3, CHRM5, CDPF1, RHCE, PDE11A, SLC6A9, ZNF365, OSR2, CCT6B, MTMR3, CLCN2,
PCDHB1, KCND1, CACNA1F, LAGE3, GNAZ, PARP11, CCKAR, OMP, CD72, CATSPERZ, ALX4, CETP, SPINT4, IL3RA, IL26, MNAT1, CELA3B, LOC107985101, PFKFB1, DGKG, CELA2B, AIM2, KIAA0513, TET3, PLCD1,
AMHR2, SHH, IL21, SPIB, INSL6, BATF, FBXL7, CRB1, ZIM2, BMP8B, TRIM46, SCRG1, CTNNA3, BSN, OR2S2, ANGPT4, PDE6G, SLC6A13, LY6G5C, PAX7, WSCD1, CD5L, NPY4R2, AFF3, KCNH4,
SOCS2, KCNC1, PROP1, DGKQ, GPR50, LAG3, MCOLN1, GRIK4, DLL3, TRAIP, SDC3, RELB, NMBR, GALR2, GHRHR, GNAT2, NR3C1, SCGN, APOBEC3F, SOX21, OMG, RRAGB, ASIC4, PDZD7, TEC,
TRANK1, RGS9BP, ADAM20, ABCA3, IDE, IRGC, DHDDS, TTC21B, ABCC5, FOXE3, ART4, PLEKHA8, CBFA2T3, NLGN1, HSPB8, TGFBR1, OR2C1, CHRM4, RFX2, KCNQ3, GABRQ, GPT, RAB11FIP2, RHD, FBXO40,
TEX28, LNPEP, ZCWPW1, ARR3, PLA2G2E, ST8SIA2, REM1, ODF1, JADE2, CDON, CRHR2, IL22, OSBP2, DRP2, MARK3, CCDC9, MYO15A, TPD52L1, APOL5, OR2H1, CEND1, CYSLTR2, KCNQ4, CAPN11, TLX1,
SEMA7A, OR10H3, NFIX, PMFBP1, BMP10, HAVCR1, GNG13, GRPR, RASL12, PRH1-TAS2R14, OLIG2, PNLIPRP1, CCDC70, SIM1, LRRC3, SSX3, MCTP2, SSTR4, TSPAN13, KAZALD1, LOC100652777, ATP6V1G2, NCR1, TBX4, CTRL,
APH1B, ARHGAP24, NKX2-1, TMEM143, UST, ADCYAP1, REV3L, TNFRSF4, SCN10A, KLHL21, PSG6, GDAP1, PRKCE, LMX1B, BTN1A1, CLCN4, GNAL, MASP2, CDK19, TRIM10, IQSEC3, OR1G1, GABRB2, IRF5, DRD5,
SLC5A7, AURKC, ELMO1, MAGEC3, TRPC7, BMP15, SH2D3C, PTPRT, KISS1, TAGLN3, OR5I1, NLRP1, UBE2O, RDH5, KCNAB1, OPCML, BTNL3, CORT, SLC16A8, NXPH3, PRR36, LIM2, RAB30, CETN1, SPMAP2,
CASS4, IL13, IL1B, ASCL3, EPB42, GPATCH8, CELA2A, ADAM7, DEFB126, CRYBA4, PLPPR1, IFNA13, CT55, TAC3, PHEX, FAM53B, EHMT1, CRYGA, ERMAP, SRD5A2, SLC10A1, CD5, APLNR, ADPRH, VGLL3,
BRINP3, GJD3, KCNH1, OVOL3, CASP10, H2AB2, NTN1, SLC17A7, GPR132, TEX13A, SIGLEC8, EPHA7, BICDL1, ZIC3, MINDY3, TTC22, SP140, SIRT6, FAM90A1, ANO3, NTSR2, TRHR, HOXA2, NR4A1, TTLL7,
TMEM8B, RUNX2, ACRV1, CCDC177, RPS6KA6, PMM2, BAG1, NRG2, SAFB, PDYN, LINC02854, IL2RA, GRIN2D, LGALS14, TRPM8, MTMR10, ONECUT2, CPB1, WRN, DNAJC6, KCNA1, PAX1, ZNF75D, ZNF589, POM121L2,
ADAM11, PAX9, CAMK1G, CTRC, CSHL1, HOXA3, PRAMEF13, RAB26, HECTD4, SGCA, TUBA8, HTR3B, ARHGEF10L, EPN2, CRYBB1, FSTL4, BRS3, IL1RAPL2, ONECUT1, TBCEL, HBQ1, SH3TC2, OR10J1, ERN1, VPS50,
MTMR1, PRM2, CELA3A, HTR1B, POMC, EDDM3A, TBX19, SYNGR4, GJA3, CLPS, CDX4, BFSP2, NPFF, KDM3B, HROB, CEACAM4, ZNF516, TSSK1B, NHLH1, COLEC10, NPHP1, IRF2, CHRND, PLEKHA2, LALBA,
SHBG, INS, VIPAS39, CPLANE2, MPIG6B, GPX5, RLBP1, FGF8, LYZL6, WIF1, RASL10A, LIPE, MATN4, SLC16A2, PRDM5, HEYL, RCVRN, QPCTL, FSCN2, EMC10, MED31, LILRB5, CD37, CD7, CHRD,
TSSK2, MAP4K1, RND1, ZBTB48, FAM246A, HRK, SIRT3, EFR3B, YTHDC2, FBXO2, FGF16, DENND4A, PSG2, HMGB3, HHLA1, GJB4, AQP6, MATN1, HOXC5, ZNF235, GPR173, EDDM3B, NEUROD4, IL12RB2, IAPP,
LOC122526780, VIPR2, CHRM2, TBX10, CACNB2, ADAM30, PRDM8, MRLN, ATG10, KAT2B, GBA3, STAB2, COL19A1, TRPC4, TTPA, GPR52, CACNA1B, PI15, ERCC4, ZBTB32, PRKCZ, RNASE12, FSHR, SLC8A2, ELL2,
CPEB3, KLRC1, PCDHA2, CAPN10, KSR1, SELENBP1, SSTR1, CEBPD, OR7A17, ZNF507, SLITRK2, CNTN6, VEGFD, BTNL2, KCNJ6, ODAD2, LTA, KLF15, ZIC4, CRISP1, POMT2, PPP4R4, DSCAM, HTR1A, ZNF254,
ANKS1B, SPOCK3, RGL4, CCDC57, ACR, OR1D2, HELZ, KCNAB3, CLDN17, OPN1SW, GATA1, APOD, CCDC40, MASP1, THAP3, HDAC5, P2RX2, VRK1, CYP2C19, PRKCH, OR1E2, GPR75, ZNF816, GRB10, GPATCH2L,
PTGDS, DLX6, NPPB, TRPM6, KRTAP2-3, SASH3, ZNF821, PRSS50, UPF2, PLSCR2, PCDHGA9, KRI1, RAB40A, AMBRA1, AKAP3, MYO5C, CASZ1, ALK, CEP72, NPC1L1, UTY, LOC124900193, RHOBTB2, ASPA, BPIFA1,
SCN2A, PAX3, PARD6B, HCN4, PAGE4, MOK, LOC102725023, YAF2, LUZP2, DNAAF8, PLA2G2D, GTF2IRD2B, ABHD6, INO80D, CTPS2, SSX2, KCNIP1, RGS7, PRH1, CNTN5, CDH20, GPR31, ZZEF1, KCNE1, G6PC2,
SIPA1L1, IQSEC2, PITPNM3, PRB4, GYPB, GUCA1B, RDH16, KEL, KRT36, SSX4B, BCORL1, MTNR1B, MACO1, MEF2B, OR1D4, GRID2, NEU3, CHRNA4, CA14, AOC2, LGALS13, CTIF, PFKFB4, PCDHA6, ANK1,
FOXJ2, ZHX2, SETBP1, PGK2, FZD7, PGPEP1, DGKB, ATXN7L1, CD80, TCN2, ITGAX, ABCC8, MMP16, IL4, HOXA11, SLC37A4, MC3R, ACKR2, SMR3B, CIBAR1, CCDC7, CBARP, BCAN, TRDMT1, EYA3,
B3GALT1, OR1E1, TRIP11, VAMP8, CACNG1, FAHD2A, C8G, CCDC85B, ZNF839, KLF8, NTN3, GSTM5, GAD2, TAS2R8, PDE6B, PLA2G1B, PRLH, ITPKC, GRK1, GAD1, S1PR2, SLC5A4, KIF25, TNRC6B, GH2,
SLC25A14, PCDHGA10, REG1B, FGF6, SYT13, GP6, CTF1, RGSL1, CTRB2, TOM1L2, ZNF528, FN3K, OR1A1, ADAM22, POU3F4, SAGE1, CAPN9, SLC24A4, SHOX, ADGRB1, EDA2R, MAST2, PHLPP1, RDH8, COBL,
TNR, ADAMTSL4, DOK3, OR10C1, HDAC11, DDO, XCR1, TMPRSS15, TUB, CCDC82, SPINK4, SPATA31A3, NECTIN2, CHRNE, GH1, NR6A1, DRD2, CMKLR1, PRDM14, LRIT1, H2AP, IL3, GRIA4, CEP41, KCNJ5,
LIPC, CCL16, JADE3, NPAP1, PPIL6, DNAJC17, GPR17, RIMS1, SMR3A, CAPN6, CST8, SSX2IP, HIP1R, OR11A1, IL10, WRAP73, PYGM, DOP1A, CLDN14, PRSS58, KCNC3, DOT1L, MKLN1, MAPKAPK5, IKZF2,
HRH2, EVX1, ETV3, TMEM53, GZMB, DLGAP2, TMLHE, MROH7, CD4, ADGRB2, EXOC2, ETNPPL, RPA4, CXCR5, ASB4, PEX12, RAD51B, TBX5, ERCC5, GOLGA6B, KIR2DL4, PTPRN, TUT7, PSG5, UCP3,
ZNF280A, DKKL1, CA6, CBX2, MYL4, IKBKE, NPPA, ZEB2, AVPR1B, S1PR5, IPO8, GML, GABRR2, GRK4, LGI2, ATAD5, FBXW10B, CA10, KIR2DS2, ACTL6B, NOX3, NPBWR2, GOLGA3, NOD1, MADCAM1,
OSBPL7, SCT, SLC7A6, DDX51, PCDHGA1, ATP8B3, TACC2, TACR3, SKIC2, DMXL1, GYPE, ATXN3L, ALKBH1, RYR2, MAGEB1, PAPOLB, NAA11, SLC6A11, RIC3, KLRC3, CAMK2A, PEX11A, RBM25, AARSD1, CRY2,
PTGIR, GLRA2, EFNA2, GPR153, PENK, PDE7B, CABP5, FOXJ3, UBAP2L, NECTIN1, SMPD3, IL21R, STATH, COQ8B, EPHB1, CSN1S1, SPATA7, OCM2, MYO19, KRT3, LRRTM2, CD180, HOXB8, CCL18, DLGAP1,
COLQ, GUCY2F, POU2F2, ASCL1, TBC1D9, RAB3D, PSMC3IP, CHRNG, WNT1, CIAO3, GPLD1, TNFRSF9, TAAR5, ULBP1, BPY2B, ABCB11, ABAT, SNTG2, CRYBA1, SEC22B, NFX1, CPNE6, EDN2, FOXD3, DNAAF3,
ADAMTS7, KCNJ9, EMILIN2, AMBN, TDRKH, CCR7, KLHL2, EMX1, ADAM29, FABP6, TBL2, OPRL1, SLC36A1, PDK4, GPR19, MVK, TULP2, PSG7, AFF4, PRRG3, ARHGEF4, APOBEC2, JAK3, PTGER1, IFNW1,
STAT4, KRTAP5-3, SLC52A1, MMP25, CATSPERG, GOSR1, IFNA21, HGFAC, ABCC6, KDM4D, CD79B, BRF2, UFL1, BLVRB, KIF26B, TAS2R3, TRPM2, PSTPIP1, NFE2, SLC17A1, CRYM, NEURL1, GRIA1, PPP2R3B, CYP2F1,
PSG3, PCDHB13, MUC7, RBMS3, LPIN2, OR10H2, ISG20, HTR5A, STMN4, DOCK5, CHRNA10, EXTL1, P2RY4, GLRA1, NPVF, ADRA1A, TAS2R16, ZBTB16, MCHR1, RXYLT1, FER, OR2F2, RPL3L, MLH3, AJAP1,
FAM120C, SLC6A16, ADAM21, CLEC2D, LCN1, CYLC2, SYNRG, NUDT9, CMA1, TSHB, CLCN6, TANC2, COL14A1, OVOL1, PLXNA3, MGAM2, ERO1B, AANAT, DNAH2, LRRC23, ENPP1, IGSF1, LUZP4, CPA1, NSG2,
IL17F, PGC, ZBTB44, H6PD, MAGEC1, PRMT3, BAAT, GNAT3, ZNF287, WDR44, MAP7D3, CYP3A43, KLHL12, PYHIN1, FAXDC2, STRADA, PNOC, MVB12B, ADAM18, TM7SF2, RRAS, CSH2, PDK3, KCNA2, B3GNT4,
CLTCL1, LPO, NKX2-8, SPTA1, DYNC2H1, BTG2, DNAH17, DYNC1I1, FASLG, GAGE1, GPR3, SSUH2, ITIH4, EIF2AK1, THOC1, PLAG1, ZSCAN2, MED25, NEUROG2, CHPF, LCT, ELSPBP1, H4C7, GEMIN7, S100A5

Decreased expression (295):
TRIB3, IARS2, DNM1L, DUSP6, MRPS2, UGDH, HSD17B11, DSG2, ZDHHC6, KDM3A, HACD3, CCDC86, TARBP1, LDHD, PPP2R3C, FASTKD5, DNAJA3, ADI1, PCNA, TRAPPC3, CCNB1, SLC35F2, LYPLA1, VAT1, YME1L1,
TOR1A, COG7, THAP11, MAPK13, STUB1, RGS2, CAB39, POLR2I, SLC25A13, YARS2, ITGB1BP1, RPIA, ZMIZ1, HERPUD1, HMG20B, SLC7A5, DHRS7, ITGAE, EIF3I, PUF60, GRPEL1, TIMM9, TUBB6, LAP3, GTPBP8,
PEG10, TLCD3A, MRPS16, AARS1, SLC35B1, ITFG1, NSA2, RFK, PLK1, PPID, LAMTOR2, ACOT9, NME6, MRPL9, PALM2AKAP2, PTPRK, ANXA3, TBC1D4, PLAT, HSPA5, NGRN, TIMM10, NRIP1, PWP1, CNIH1,
ISOC1, NUP85, SPAG4, UTP18, RNF187, CNDP2, SYNGAP1, CHMP4B, FBXL12, SPATS2, EIF3CL, KARS1, FAIM, CRK, SCAND1, PIGP, NTAN1, RAB5IF, HEATR1, NXT1, SNX17, ENTR1, GPN1, TOMM20, SPCS1,
ZW10, MRPL16, OGFOD1, FLCN, RNF103-CHMP3, METTL9, TLE1, TRIM44, SLC5A6, SSRP1, RSAD1, VAC14, FXYD5, TMEM258, TBC1D8, PDF, LRRC59, TMEM204, NUP93, GNPAT, ATF4, DYNLRB1, RSL1D1, CASP7, CDR2L,
OXA1L, SLC4A2, CD58, PTS, NOX4, ATP1A4, RBM34, UAP1L1, TM9SF3, SNRPE, CMC2, TMEM147, ALDH7A1, TEX264, NUDT15, SPRY2, AKR7A2, PTGER2, NDUFA10, NOP10, NCK1, HADHB, TOR4A, SARS1, IMMT,
TTLL12, RBM39, TNFAIP3, NAGPA, ADSS2, STIP1, PEPD, MRPL15, CFI, ITGB2, ARPC5L, RPP25, PHOSPHO2-KLHL23, RTCA, PTCD3, DENR, MRPS27, FUT4, PTDSS1, RPL26L1, RBCK1, DEGS1, ACSF2, MICU2, SRSF6,
ASRGL1, ASAP2, UROS, HPCAL1, SPG21, MKKS, NDUFS2, SUCLG2, NTAQ1, ACAA1, NDUFB4, HEATR3, ATRAID, IDH3B, MACF1, POGLUT1, MRPS15, VPS4A, NIP7, COMMD9, TIMCC, TPM4, DDX19A, WDR12, MRPS17,
CCT4, UBE2Q1, LOC107986346, BICD1, EIF2S3, RDH14, DNAJC13, TOMM40, PCGF1, PACSIN2, BCKDK, TBCB, TMEM164, TMX2, SLC38A2, NABP2, ZNF692, EMC8, SMYD2, DNTTIP2, NDUFS8, UQCRFS1, RCE1, VANGL1, CEBPB,
MEMO1, PPM1F, SAC3D1, RABEPK, FDX1, CEBPG, CCT5, EXTL2, RALA, EXOSC8, ANKRD10, MAFF, AGMAT, H2AC25, SEPHS2, CTSA, PTX3, VAMP3, SPRY1, KLF11, CALML5, POMP, CHI3L1, STOML2, TGOLN2,
ZNF32, ASB6, CDC42EP1, METTL1, MRPS33, TFB2M, GSTK1, RANGRF, RIC8A, BFAR, DDRGK1, MAGT1, PGAP6, ECHS1, MCFD2, CTDSPL, MSL1, LYSET, DNMT3A, B3GNT2, ABCC4, ADSL, PSMD8, G0S2, ARID5B,
E2F6, RNASE6, RPS6KA3, DNAJC5, CCNH, MOAP1, CADPS2, RNF167, LY96, PRPF19, NCAPG2, TMEM230, CD69, HSPA9, TMEM33, WDR82, YAP1, IER5, APRT, EMC7

Gene set: CRCGN014_HEPG2_24H:A20
4-nitrosomorpholine 20.91 um perturbation at 24 h in HEPG2 (Carcinogenome)
